Organism: Homo sapiens
Source: Harmonizome dataset CM4AI KOLF21J CRISPRi Gene Perturbation Atlas
Set type: gene perturbation
Association: gene-gene perturbation associations by differential expression of gene A following perturbation of gene B
Measurement: gene expression by RNA-seq

Increased expression (200):
IL6, FAM81B, CD180, IL23R, GGT6, MTNR1B, OR6J1, SLC10A6, OR56A5, TDO2, SLC22A7, RTP3, KCNU1, RNF39, FPR3, MPO, CYP4B1, DHRS9, CIB4, SCRT1, BPIFC, TGM3, TGM6, PRDM13, TMEM236,
GOLGA6L2, ANGPTL6, OR51I2, RAB7B, OR4M2, FOXG1, DSG1, OR7C1, TAS2R10, HLA-DRB5, LBX2, MUC5B, FFAR4, SLC6A7, SLC25A47, PCDHGB3, MAP3K7CL, NCF1, CNTNAP4, TTC39B, TM4SF1, PDIA2, MAGEA3, TRIM15, FAM180A,
SLC46A2, CFAP74, DSG3, NAA11, RFX6, SLC22A10, NTRK1, KHDC3L, BSX, ADAMTSL5, CYP4F12, LOC124906892, LYZL6, OR5P3, GIMAP7, ASB10, LYVE1, SLC6A18, KNG1, CHST5, DUSP8, MUC13, ANKFN1, TMIGD1, CPA2,
PKDREJ, ERMN, ERICH6B, PRM1, MKRN3, MIOX, TSPAN8, ANKRD60, VNN2, CHI3L1, TRAPPC3L, P2RX6, DMRTB1, GOLGA8N, OPALIN, CPNE8-AS1, CD8B2, EZHIP, DLX5, PEAK3, KLF18, GFRAL, TOMT, CLDN16, EPGN,
CATIP, AQP6, S100A14, GPR37L1, LGSN, TCF21, C9, ELANE, TRIM29, SPDYC, ALOX15B, ADGRF5, SLITRK6, PIK3C2G, LSP1, FGF10, GPBAR1, WFDC10A, TBX3, PLA2G4E, GATA2, CST7, CST5, CLDN34, MRLN,
OR8G5, BRDT, ATP4B, F8A2, PCDHGB2, GAL3ST2, PYHIN1, LRRC43, MYF6, VAX1, TNRC6B, TLNRD1, PIWIL4, PROX1, SARDH, CPT1B, FAM199X, ANKRD9, FIS1, ANKRD12, PAPLN, LOC122455342, SALL2, PSPC1, EXOC3L1,
GDF6, GRB10, SKIC3, ZNF513, SLC4A9, ABCA10, ARHGAP15, SLBP, KISS1, GABRR2, AP1G1, MARF1, NSUN4, ARHGAP23, TMSB15B, BCAS3, GUCD1, CHRNA7, MAD1L1, KLHL42, VMAC, MESP2, GPM6A, KCTD8, ZBTB4,
ZNF205, RHOQ, CD82, GFM1, VEGFC, ZNF770, RPIA, FAM163B, TOP2A, RNF220, H2BC12, ADSL, CTSC, NARS2, KLRD1, POLE, NUP153, CLVS1, SLC38A1, FLAD1, NUMBL, SUSD6, ANXA4, CRYL1, PEX10

Decreased expression (132):
- CHL1 (cell adhesion molecule L1 like)
- MICOS10 (mitochondrial contact site and cristae organizing system subunit 10)
- GJA5 (gap junction protein alpha 5)
- ZNF582 (zinc finger protein 582)
- LEAP2 (liver enriched antimicrobial peptide 2)
- UBE2M (ubiquitin conjugating enzyme E2 M)
- TGFBI (transforming growth factor beta induced)
- CNTN3 (contactin 3)
- C1QTNF2 (C1q and TNF related 2)
- BCO2 (beta-carotene oxygenase 2)
- C5orf46 (chromosome 5 open reading frame 46)
- ZBTB16 (zinc finger and BTB domain containing 16)
- SCGB1A1 (secretoglobin family 1A member 1)
- MS4A13 (membrane spanning 4-domains A13)
- SPHK1 (sphingosine kinase 1)
- STAP1 (signal transducing adaptor family member 1)
- SYTL4 (synaptotagmin like 4)
- GREM1 (gremlin 1, DAN family BMP antagonist)
- EQTN (equatorin)
- YIPF7 (Yip1 domain family member 7)
- CYS1 (cystin 1)
- LAMP5 (lysosome associated membrane protein 5)
- CD19 (CD19 molecule)
- LAMB3 (laminin subunit beta 3)
- MEIOSIN (meiosis initiator)
- SLC25A34 (solute carrier family 25 member 34)
- CSTL1 (cystatin like 1)
- RPL13A (ribosomal protein L13a)
- ITGB2 (integrin subunit beta 2)
- CHRNA1 (cholinergic receptor nicotinic alpha 1 subunit)
- GMFG (glia maturation factor gamma)
- ZCCHC12 (zinc finger CCHC-type containing 12)
- FBP2 (fructose-bisphosphatase 2)
- TNMD (tenomodulin)
- NAT2 (N-acetyltransferase 2)
- COX7B (cytochrome c oxidase subunit 7B)
- RPL14 (ribosomal protein L14)
- TK1 (thymidine kinase 1)
- NOD2 (nucleotide binding oligomerization domain containing 2)
- MNT (MAX network transcriptional repressor)
- ITGA10 (integrin subunit alpha 10)
- ATP5F1C (ATP synthase F1 subunit gamma)
- BRD3OS (BRD3 opposite strand)
- MRPS31 (mitochondrial ribosomal protein S31)
- SUMO2 (small ubiquitin like modifier 2)
- PRDX4 (peroxiredoxin 4)
- CYP26A1 (cytochrome P450 family 26 subfamily A member 1)
- ADIRF (adipogenesis regulatory factor)
- GPX8 (glutathione peroxidase 8 (putative))
- MTUS2 (microtubule associated scaffold protein 2)
- TTK (TTK protein kinase)
- ALPK3 (alpha kinase 3)
- TPT1 (tumor protein, translationally-controlled 1)
- TSPAN9 (tetraspanin 9)
- MAOA (monoamine oxidase A)
- RPL26 (ribosomal protein L26)
- ID4 (inhibitor of DNA binding 4)
- RTL8B (retrotransposon Gag like 8B)
- SSUH2 (ssu-2 homolog)
- NLRC5 (NLR family CARD domain containing 5)
- RPL28 (ribosomal protein L28)
- SCYL3 (SCY1 like pseudokinase 3)
- PLPPR5 (phospholipid phosphatase related 5)
- HROB (homologous recombination factor with OB-fold)
- C12orf60 (chromosome 12 open reading frame 60)
- RPS14 (ribosomal protein S14)
- MSL1 (MSL complex subunit 1)
- PCDHA11 (protocadherin alpha 11)
- KCNJ13 (potassium inwardly rectifying channel subfamily J member 13)
- NIPSNAP3B (nipsnap homolog 3B)
- YIF1A (Yip1 interacting factor homolog A, membrane trafficking protein)
- OLFM3 (olfactomedin 3)
- ABCB1 (ATP binding cassette subfamily B member 1)
- ADRA2B (adrenoceptor alpha 2B)
- RPL15 (ribosomal protein L15)
- CATSPERT (catsper channel auxiliary subunit tau)
- CDT1 (chromatin licensing and DNA replication factor 1)
- RPS27 (ribosomal protein S27)
- INSC (INSC spindle orientation adaptor protein)
- ARPP19 (cAMP regulated phosphoprotein 19)
- RPL32 (ribosomal protein L32)
- BEST4 (bestrophin 4)
- RPL23 (ribosomal protein L23)
- GABBR1 (gamma-aminobutyric acid type B receptor subunit 1)
- DCAF12L1 (DDB1 and CUL4 associated factor 12 like 1)
- ZNF718 (zinc finger protein 718)
- RPL34 (ribosomal protein L34)
- SYTL3 (synaptotagmin like 3)
- MPPED1 (metallophosphoesterase domain containing 1)
- TMEM213 (transmembrane protein 213)
- CPNE5 (copine 5)
- NSG2 (neuronal vesicle trafficking associated 2)
- GRIK4 (glutamate ionotropic receptor kainate type subunit 4)
- EEF1D (eukaryotic translation elongation factor 1 delta)
- SWAP70 (switching B cell complex subunit SWAP70)
- ZNF488 (zinc finger protein 488)
- SLIRP (SRA stem-loop interacting RNA binding protein)
- LSM3 (LSM3 homolog, U6 small nuclear RNA and mRNA degradation associated)
- APBB1IP (amyloid beta precursor protein binding family B member 1 interacting protein)
- P2RX3 (purinergic receptor P2X 3)
- LRRC36 (leucine rich repeat containing 36)
- HOMER3 (homer scaffold protein 3)
- UNC93B1 (unc-93B1 regulator of TLR signaling)
- CHST1 (carbohydrate sulfotransferase 1)
- PPM1K (protein phosphatase, Mg2+/Mn2+ dependent 1K)
- RDH11 (retinol dehydrogenase 11)
- GLYATL2 (glycine-N-acyltransferase like 2)
- RPL10 (ribosomal protein L10)
- ATF1 (activating transcription factor 1)
- RPN2 (ribophorin II)
- ABHD4 (abhydrolase domain containing 4, N-acyl phospholipase B)
- CCDC66 (coiled-coil domain containing 66)
- SRSF8 (serine and arginine rich splicing factor 8)
- PVALB (parvalbumin)
- PCGF6 (polycomb group ring finger 6)
- ZBED1 (zinc finger BED-type containing 1)
- GTPBP3 (GTP binding protein 3, mitochondrial)
- WDR44 (WD repeat domain 44)
- EIF4A1 (eukaryotic translation initiation factor 4A1)
- GPHA2 (glycoprotein hormone subunit alpha 2)
- WRAP73 (WD repeat containing, antisense to TP73)
- RPL37A (ribosomal protein L37a)
- PCNX3 (pecanex 3)
- LRMDA (leucine rich melanocyte differentiation associated)
- SMIM19 (small integral membrane protein 19)
- AIDA (axin interactor, dorsalization associated)
- ANKRD29 (ankyrin repeat domain 29)
- TM2D2 (TM2 domain containing 2)
- PRR5 (proline rich 5)
- COMMD6 (COMM domain containing 6)
- CHORDC1 (cysteine and histidine rich domain containing 1)
- AKAP12 (A-kinase anchoring protein 12)

Gene set: LARP1
La ribonucleoprotein domain family, member 1.  (NCBI Entrez Gene Database, 23367)
